Gene list: CRCGN008_HEPG2_24H:E18
Species: Homo sapiens
Database: Harmonizome dataset Carcinogenome Chemical Perturbation Carcinogenicity Signatures
Description: diphenyl-p-phenylenediamine 1.24 um perturbation at 24 h in HEPG2 (Carcinogenome)
Set type: small molecule perturbation
Association: gene-small molecule perturbation associations by differential expression of gene following small molecule perturbation
Measurement: gene expression by L1000 assay

Increased expression (32):
ST3GAL5, HLA-DMA, PPARG, ABCC5, CCL2, PSMB8, APBB2, KCNK1, CDCA4, CHN1, MAP7, CHAC1, LPAR2, CHEK2, COPS7A, TBC1D31, DNMT3A, ADH5, EPHA3, HOOK2, PACSIN3, RFNG, POU4F1, MOGAT1, PLEKHA2,
PAF1, PIGK, SLC30A3, PSG6, NOSIP, WDTC1, DNAJC15

Decreased expression (32):
OXA1L, STUB1, HERPUD1, IARS2, DHRS7, NGRN, LDHD, CD320, CASP7, PECR, TLCD3A, ILK, TARBP1, TM9SF3, MAPK13, PKIG, FGFR4, ACAA1, ZMIZ1, WASHC4, SUPV3L1, TWF2, HSPA8, AZGP1, DDX3Y,
RHOF, CRK, BUB1B, NDUFA10, SEMA4C, TUBA3C, DLGAP3
